Organism: Homo sapiens
Source: Enrichr library LINCS L1000 Chem Pert
Set type: genes differentially expressed after treatment with a drug or compound
Resource: https://clue.io/

Up-regulated or higher (59):
ACKR4, ADAM22, ADAM23, AKAP13, ALDH1L1, API5, APOC1, ARHGAP6, B3GALT4, BIN3-IT1, BIRC5, CACNA1I, CALU, CCKBR, CCND2, CDADC1, CEP104, CHRNA5, CLEC16A, CLN5, CMAS, CREM, DNAL4, DPT, ELF5,
ETHE1, FOXC2, FZR1, GNAI3, GTF2E2, H2BC4, HIC2, HSPH1, HTR3A, ICOS, IGHM, ITGB5, ITGB6, ITPR1, KCNA10, KCNK1, LAP3, NOX4, NPM1, PNP, PPP2R5D, PRKCI, PSMG1, PTK2B, PTPRF,
RAD50, SLC2A6, SLC35A1, SMC1A, ST3GAL5, SYNGR3, TAF1A, TAF7L, TNFRSF4

Down-regulated or lower (65):
- AAGAB (alpha and gamma adaptin binding protein)
- AKT1 (AKT serine/threonine kinase 1)
- AMD1 (adenosylmethionine decarboxylase 1)
- APEH (acylaminoacyl-peptide hydrolase)
- ARHGAP25 (Rho GTPase activating protein 25)
- ARHGAP28 (Rho GTPase activating protein 28)
- ARHGAP33 (Rho GTPase activating protein 33)
- ASB4 (ankyrin repeat and SOCS box containing 4)
- ASPH (aspartate beta-hydroxylase)
- ATF4 (activating transcription factor 4)
- ATOX1 (antioxidant 1 copper chaperone)
- ATP6V0C (ATPase H+ transporting V0 subunit c)
- ATP7A (ATPase copper transporting alpha)
- BCR (BCR activator of RhoGEF and GTPase)
- BHLHE40 (basic helix-loop-helix family member e40)
- BMP3 (bone morphogenetic protein 3)
- BTBD3 (BTB domain containing 3)
- CCDC25 (coiled-coil domain containing 25)
- CCDC81 (coiled-coil domain containing 81)
- CCL5 (C-C motif chemokine ligand 5)
- CCNC (cyclin C)
- CDC14B (cell division cycle 14B)
- CDC42 (cell division cycle 42)
- CDKN2D (cyclin dependent kinase inhibitor 2D)
- CEBPZ (CCAAT enhancer binding protein zeta)
- CFAP410 (cilia and flagella associated protein 410)
- CLPP (caseinolytic mitochondrial matrix peptidase proteolytic subunit)
- DUSP26 (dual specificity phosphatase 26)
- DUSP7 (dual specificity phosphatase 7)
- EHMT1 (euchromatic histone lysine methyltransferase 1)
- ENPP1 (ectonucleotide pyrophosphatase/phosphodiesterase 1)
- FGF14 (fibroblast growth factor 14)
- GAS8-AS1 (GAS8 antisense RNA 1)
- GFAP (glial fibrillary acidic protein)
- HBB (hemoglobin subunit beta)
- HNRNPH2 (heterogeneous nuclear ribonucleoprotein H2)
- JPT2 (Jupiter microtubule associated homolog 2)
- KLHL35 (kelch like family member 35)
- LHX2 (LIM homeobox 2)
- MLF1 (myeloid leukemia factor 1)
- NALF2 (NALCN channel auxiliary factor 2)
- OGT (O-linked N-acetylglucosamine (GlcNAc) transferase)
- PAK4 (p21 (RAC1) activated kinase 4)
- PGRMC1 (progesterone receptor membrane component 1)
- POP4 (POP4 ribonuclease P/MRP subunit)
- RAB11FIP2 (RAB11 family interacting protein 2)
- RPS6 (ribosomal protein S6)
- SATB1 (SATB homeobox 1)
- SEC61A2 (SEC61 translocon subunit alpha 2)
- SH3BP5 (SH3 domain binding protein 5)
- SHB (SH2 domain containing adaptor protein B)
- SNTB2 (syntrophin beta 2)
- STAT5B (signal transducer and activator of transcription 5B)
- TIMM17B (translocase of inner mitochondrial membrane 17B)
- TPI1 (triosephosphate isomerase 1)
- TRPM3 (transient receptor potential cation channel subfamily M member 3)
- UBE3B (ubiquitin protein ligase E3B)
- URI1 (URI1 prefoldin like chaperone)
- ZNF783 (zinc finger protein 783)
- ZNF787 (zinc finger protein 787)
- ZNF79 (zinc finger protein 79)
- ZNHIT2 (zinc finger HIT-type containing 2)
- ZNHIT3 (zinc finger HIT-type containing 3)
- ZNHIT6 (zinc finger HIT-type containing 6)
- ZSCAN12 (zinc finger and SCAN domain containing 12)

Gene list: CPC014 ASC 24H-BRD-K01436366-10.0
